Gene list: CPC005 A549 24H-wortmannin-10.0
Species: Homo sapiens
Database: Enrichr library LINCS L1000 Chem Pert
Set type: genes differentially expressed after treatment with a drug or compound
Resource: https://clue.io/

Up-regulated or higher (82):
ABCC5 ACSL1 ADAM17 ADD3 ADM AK2 AKAP13 ALDH3A2 ALDH4A1 ALDH9A1 ALDOA ALG12 ALOX5AP AMDHD2 AMHR2 ANKMY1 APOBEC3A APOF ARB2A ARHGEF17 ASMT ATF2 ATP6V1F BET1 BHLHE40
CA4 CCDC106 CCDC30 CD36 CEP43 CLASP2 CLEC1B CNTN5 COL19A1 COMMD8 COPZ1 COX7A2 CREM CTAGE11P CTSB DCAF6 DGCR6L DNAH6 DPT DTX2 EHD3 EI24 ELP4 EMG1 EPHA3
EPRS1 ESM1 EXT2 FDFT1 FFAR2 FRS2 FUBP1 GALNT10 GOLPH3L GTF2H1 HDAC6 HERC5 HESX1 ID2 INTS9 ITGAE KBTBD11 NCR1 NFATC3 NOL3 NR3C1 NRG1 PEX5L PGAM1 PIGB
PLPBP RASGRF1 RRN3 STK10 TAX1BP1 WSB1 ZWINT

Down-regulated or lower (176):
AASS, ABHD2, ACOT13, ACTA1, ACTB, ACTR5, ADAM5, ADAMTS7, ADCY1, ADGRE3, ADSS2, AJAP1, ALAD, ALOX12, ALOX12B, ALOX5, AMBRA1, AMD1, AMH, ANKHD1, ANKLE2, ANKRD12, ANKRD27, ANKRD36BP2, ANXA3,
ANXA5, AP1M2, AP3S2, AP4S1, APAF1, APPBP2, ARFGEF2, ARHGAP26, ARHGDIB, ARHGEF10, ARHGEF40, ARL1, ARMC8, ARSB, ASB1, ASF1A, ASNS, ASRGL1, ASS1, ASTN1, ASXL1, ATOX1, ATP2A3, ATP5MJ, ATP6AP2,
ATP6V0A1, ATP6V1D, ATP8B4, BACH1, BAD, BCL6, BOP1, BTD, BTN3A1, C2CD2, CADM4, CALU, CCT5, CD47, CD6, CD84, CD86, CDC16, CDH18, CDKL5, CENPA, CES3, CFLAR, CHKA, CHRNA4,
CHRNA5, CIAO3, CIC, CILP, CLDN9, CNIH1, COA1, COL4A6, COL5A1, COPS7B, COPS8, CROCC, CYP2D6, DAXX, DBN1, DCAKD, DEGS1, DIO2, DLX4, DNAJC1, DUSP3, EED, EGFR, EIF4EBP1, EIF4G1,
ELMO1, ENOPH1, EPHA4, ERI2, ETV3, EXT2, FAM215A, FBXW4P1, FERMT2, FGF18, FGFR2, FIRRM, FOLH1, FRAT1, FRAT2, FUBP1, FUT2, FXYD3, GABPB1, GABRG2, GAS7, GDF2, GFI1B, GK, GMIP,
GMPR2, GNAS, GNB3, GPATCH3, GPLD1, GPR25, GPX7, GRID2, GRK3, GTF2A1, GUCA2B, GUCY1A2, H2AC8, H2AZ2, H2BC5, H2BC9, HAMP, HNRNPC, HPCA, HROB, IKBKE, IL1B, ITGB5, JMJD6, JUN,
KIF14, LAGE3, LSR, MYL9, NALF2, NENF, OXCT1, PAFAH1B3, PARP2, PIP4K2B, PPP1R13B, PSME2, PTPRC, RBM15B, REX1BD, RPN1, SACK1E, SMC4, SNCA, STAT5B, TFDP1, TIMM17B, TOR1A, TRAM2, WASF3,
ZC2HC1C
